Organism: Homo sapiens
Source: MSigDB 2026.2.Hs, computational perturbation signatures

Members (20):
AHNAK2, WWTR1, ARSJ, ITGA3, GNG12, SERPINE1, DCBLD2, GPX8, ITGB1, CCN1, IGFBP6, AXL, FOSL1, TPM1, NT5E, CCN3, COL8A1, FRMD6, PLK2, IL6ST

Set: GENES_CORRELATED_WITH_WWTR1_DEPENDENCY
Genes correlated with the sensitivity to CRISPR knockdown of gene WWTR1. The procedure to generate this gene set is as follows: we began by generating a CRISPR sensitivity vector using the negative relative cell viability readouts from the DepMap CRISPR screen (release 25Q3, Broad Institute) for gene WWTR1. We aligned this dependency data with DepMap global mRNA expression data (CCLE mRNA, release 25Q3), retaining only the 1,106 cell lines present in both datasets. The overlapping samples were randomly partitioned into a Training Set (66%) and a Test Set (34%). Using an information-theoretic association metric, we quantified the association between the CRISPR dependency target and the mRNA expression of every gene in the training set. This process ranked genes based on how closely their expression aligned with the specific gene WWTR1 CRISPR dependency. Subsequently, we performed a gene set optimization procedure. Using varying numbers of the top-ranked genes we constructed candidate gene signatures. We then computed the association of their ssGSEA-derived enrichment scores against the CRISPR target, and identified the gene set size that maximized the association score in the training data. This procedure defined the final genetic perturbation-based gene set for gene WWTR1. Finally, we validated the gene set against the target in the test set to ensure it exceeded a minimum association threshold (0.20).
